Organism: Homo sapiens
Source: Harmonizome dataset LINCS L1000 CMAP Chemical Perturbation Consensus Signatures
Set type: small molecule perturbation
Association: gene-small molecule associations by differential expression of gene following small molecule perturbation
Measurement: gene expression by L1000 assay

Increased expression (255):
C2orf68 TPX2 EYA3 CSDE1 BUB1 FADD DGCR11 BORA ATP2B4 SERPINB10 MTUS2 PSRC1 PCYOX1 PURA RPL3 RPS24 HDAC3 PJA2 MAPK14 APLP1 WNT2B CORT RS1 HSP90AB1 RPL24
ELAVL1 ADCYAP1 EXOC2 RPL23A EXTL2 NSD3 CCNG1 NCAPG2 SIK2 CAND1 GNAI3 CAPN7 ELK1 LMTK2 DEPDC1 OR7A5 ATP5F1A MAVS DHX38 B3GNT2 YES1 ANXA6 FGA CACNG5 AGER
GRHL2 IL15RA MPHOSPH10 BUB1B ANKS1A SUMO1 H6PD SLC35E2B KCNG2 SFTPD RTF1 TARS2 DYNC1I2 GFI1 VSNL1 CENPF SCGB2A1 CDYL TUT4 MAN1A2 CSTF3 ASPM HPS6 XIAP KIFC1
ALDH18A1 UBE4B SPTBN1 B4GAT1 SEM1 USP39 ERCC5 TBC1D2B LARP4B SREK1IP1 FUBP1 TCL6 BAHD1 CCT4 FAM107A C14orf93 PIK3CG RFX3 CFL1 RPS20 GYPE LMBRD1 ELF1 FKRP KAT6B
RPL22 GCLM GML HLA-DOA KIDINS220 FRAT1 ARFGEF1 RPL7A PLCD1 TRAPPC10 PIK3R4 RPS6 ZFHX3 FGF9 DCAF6 MAML3 MSL1 MKI67 CSNK1G1 ARHGAP35 USP14 CCND1 SMARCE1 RPS8 ARL2BP
MCM10 RPL28 DBT GIGYF2 MSI1 RPL11 ILF2 SAE1 ARID3A GART CKAP5 CYSLTR2 DDOST RPLP2 FGG E2F8 NADSYN1 CDK5RAP2 ADAMTS7 DIRAS3 PCBP1 DSC2 AP3B1 ANKRD46 SYNE3
FGF23 AKTIP TRMT9B MAPK8 CAVIN2 MNDA BICRA MLLT10 CYFIP1 OR2H1 PCDHB12 TUT1 ART4 SELENOP ARHGAP44 NHERF2 PLPPR3 RAD21L1 SLC8A2 KCNQ1DN ZNF556 CALB2 MGST3 IHH UBXN7
LRRC36 PSMD3 ICMT TOP2A UBR5 SFTPC RNF146 GBP1 HOXB3 CNNM2 RDX GIT1 CLEC1B SAMD14 EFCAB14 USP13 QRICH1 TYRO3 KIFAP3 RPS14 FBXW11 HR STK17B PRDX6 PRPF38B
CDC123 STMN2 GNB5 KCNJ6 PER3 CITED2 KDM1A HBZ KRT24 TCAF1 ALAD DLAT PLA2G1B LDAH RASSF2 PDE6A PHF24 DNASE2 RNF31 FRYL TYMS GOLIM4 SAMD9 HLTF RNF130
IGF2-AS METTL13 RAB11FIP3 SET CPOX PGD CYP4F12 GLS2 APC2 STAP2 MAG TSHZ2 B9D2 RPL13 COPS2 DOK4 GLE1 BAHCC1 XPC MAP1LC3C SNRPD2 MEIS1 DCBLD2 NCOA6 FOLR1
UGT2B17 SLAMF7 PLEK COPB2 KIF3C

Decreased expression (233):
UPP1, GSTT1, SULT1C2, POPDC2, ETNK1, RELB, TMC5, CEP112, CEMIP, COL8A2, HCN4, CRY1, MID2, TMEM51, NFKBIE, FBXW12, TRPM8, APOLD1, SUSD5, PPIE, BMAL1, PMFBP1, HYAL4, COQ7, MTNR1A,
LIF, SSPN, ESRRG, GDF15, ZNF721, PTGS2, THAP10, FAT1, NOC4L, RHBDD3, FAM76A, PHLDA2, IL13RA2, TMEM208, MCM5, TSN, CST6, RRP15, SLC4A8, SPHK1, NDUFS6, STAG3L4, CHRNA9, TSPAN9, CDK5RAP3,
DPEP3, FKBP4, PMEPA1, PMM2, PPARD, INHBA, HMGCS1, RAMP3, SNRPD3, U2AF2, LRRC49, MCM6, PLSCR2, LAMA1, TLE3, GEM, TMEM268, GLB1L2, INVS, EBNA1BP2, CRIP1, BTG2-DT, CLUHP3, VEGFA, SH3TC1,
NMU, ZNF160, STC1, DNAJC2, MDM4, CC2D2B, GSTT2, REX1BD, AP5Z1, PPY2P, BTBD18, SC5D, TENM1, SP2, ZFP2, CENPM, STC2, GPATCH2, ODR4, MOB3B, TXNRD3, CT55, GGCT, DRC8, FDFT1,
PITPNB, LONRF3, PRPF39, GGT1, LMAN1L, SORCS3, HAUS2, HAPLN1, CDH10, SLC5A4, KRT33A, HSF4, PARP12, SLC25A30, NANS, NKX3-1, TIMM22, SCIN, KRT34, DUSP4, ZNF76, ADAMTS3, NFKB2, RGS17, KRT33B,
MICALL2, CPA2, USP3, SSX7, DUSP5, CAMK1, GOLT1B, CRYBB3, CACNG1, GCAT, IRX4, PXMP4, DSC1, ABL2, RRP7A, TRMU, SLC49A3, GALR1, ZNF562, TTC12, SYNJ2BP, SMPD2, POLR1B, FIS1, RAI14,
PPP2R3B, DDIT4, RBM28, DENR, PGGHG, NOX4, KAZALD1, ADAP2, RHBG, CLCN7, MAGEB2, HYI, PI15, FBXW10B, ZIC4, SLC16A10, LCE2B, SEMA3E, PPARGC1A, LORICRIN, ARHGAP29, MPP3, POM121L2, RAB7A, ADAMTS9,
TECTA, SNRPA1, STAMBP, GUCY2D, ISG20, LOC283683, INSL6, DIO3, POU3F1, TNFAIP3, MPZ, BCL3, LARP6, TBX4, TMEM74B, TJAP1, WDR45, ITCH, PGAP4, ALG13, TIMM44, FXYD2, ELOVL4, SYTL2, RHOQ,
CDCP1, MRE11, RHBDF1, CREB5, ATP6V1F, SH3GLB2, GRIA3, ADGRG6, SLC35A3, POM121L9P, GPRC5A, LY6G6C, MUC3A, TP53AIP1, AGA, TNFRSF12A, KRTAP1-3, SRRD, KRT38, LACTB2, THAP7, GABRA4, CHKB, ZNF611, HOXB13,
IFRD1, PTPRG, FHIP2B, PGK1, METTL22, SLC25A16, CLGN, ARG2

Gene set: BRD-K22715231
